# LJP006 LNCAP 3H-withaferin-a-10

Organism: Homo sapiens
Source: Enrichr library LINCS L1000 Chem Pert
Set type: genes differentially expressed after treatment with a drug or compound
Resource: https://clue.io/

Up-regulated or higher (91):
- ACTA1 (actin alpha 1, skeletal muscle)
- ADM (adrenomedullin)
- ARC (activity regulated cytoskeleton associated protein)
- ARID4B (AT-rich interaction domain 4B)
- ATF3 (activating transcription factor 3)
- AVPI1 (arginine vasopressin induced 1)
- BAG3 (BAG cochaperone 3)
- BTG2 (BTG anti-proliferation factor 2)
- CCN1 (cellular communication network factor 1)
- CD69 (CD69 molecule)
- CDKN1A (cyclin dependent kinase inhibitor 1A)
- CHORDC1 (cysteine and histidine rich domain containing 1)
- CRYAB (crystallin alpha B)
- CTH (cystathionine gamma-lyase)
- CXCR4 (C-X-C motif chemokine receptor 4)
- DDIT3 (DNA damage inducible transcript 3)
- DDIT4 (DNA damage inducible transcript 4)
- DNAJA1 (DnaJ heat shock protein family (Hsp40) member A1)
- DNAJB1 (DnaJ heat shock protein family (Hsp40) member B1)
- DNAJB4 (DnaJ heat shock protein family (Hsp40) member B4)
- DNAJB9 (DnaJ heat shock protein family (Hsp40) member B9)
- DUSP1 (dual specificity phosphatase 1)
- DUSP2 (dual specificity phosphatase 2)
- DUSP5 (dual specificity phosphatase 5)
- EGR1 (early growth response 1)
- EGR2 (early growth response 2)
- EGR3 (early growth response 3)
- EIF5 (eukaryotic translation initiation factor 5)
- ELANE (elastase, neutrophil expressed)
- FOS (Fos proto-oncogene, AP-1 transcription factor subunit)
- FOSB (FosB proto-oncogene, AP-1 transcription factor subunit)
- FOXO3 (forkhead box O3)
- GADD45A (growth arrest and DNA damage inducible alpha)
- GADD45B (growth arrest and DNA damage inducible beta)
- GPATCH8 (G-patch domain containing 8)
- HBEGF (heparin binding EGF like growth factor)
- HECA (HECA ribonucleoprotein granule regulator)
- HERPUD1 (homocysteine inducible ER protein with ubiquitin like domain 1)
- HMOX1 (heme oxygenase 1)
- HSP90AA1 (heat shock protein 90 alpha family class A member 1)
- HSP90AB1 (heat shock protein 90 alpha family class B member 1)
- HSPA1A (heat shock protein family A (Hsp70) member 1A)
- HSPA2 (heat shock protein family A (Hsp70) member 2)
- HSPA6 (heat shock protein family A (Hsp70) member 6)
- HSPA8 (heat shock protein family A (Hsp70) member 8)
- HSPH1 (heat shock protein family H (Hsp110) member 1)
- IER2 (immediate early response 2)
- IER5 (immediate early response 5)
- IFRD1 (interferon related developmental regulator 1)
- IL1R2 (interleukin 1 receptor type 2)
- IL6R (interleukin 6 receptor)
- INHBE (inhibin subunit beta E)
- INSIG1 (insulin induced gene 1)
- JMJD6 (jumonji domain containing 6, arginine demethylase and lysine hydroxylase)
- JUN (Jun proto-oncogene, AP-1 transcription factor subunit)
- JUNB (JunB proto-oncogene, AP-1 transcription factor subunit)
- KDM3A (lysine demethylase 3A)
- KLF2 (KLF transcription factor 2)
- KLF4 (KLF transcription factor 4)
- KRT14 (keratin 14)
- KRT15 (keratin 15)
- KRT6B (keratin 6B)
- MAFF (MAF bZIP transcription factor F)
- MAP1LC3B (microtubule associated protein 1 light chain 3 beta)
- MCL1 (MCL1 apoptosis regulator, BCL2 family member)
- ME1 (malic enzyme 1)
- NR4A1 (nuclear receptor subfamily 4 group A member 1)
- NR4A2 (nuclear receptor subfamily 4 group A member 2)
- OSER1 (oxidative stress responsive serine rich 1)
- PDE4DIP (phosphodiesterase 4D interacting protein)
- PELI1 (pellino E3 ubiquitin protein ligase 1)
- PER1 (period circadian regulator 1)
- PFKFB3 (6-phosphofructo-2-kinase/fructose-2,6-biphosphatase 3)
- PMAIP1 (phorbol-12-myristate-13-acetate-induced protein 1)
- PMP22 (peripheral myelin protein 22)
- PPP1R15A (protein phosphatase 1 regulatory subunit 15A)
- RGS1 (regulator of G protein signaling 1)
- RNMT (RNA guanine-7 methyltransferase)
- RSRC2 (arginine and serine rich coiled-coil 2)
- SEL1L3 (SEL1L family member 3)
- SERPINH1 (serpin family H member 1)
- SGK1 (serum/glucocorticoid regulated kinase 1)
- SIK1 (salt inducible kinase 1)
- SLC2A3 (solute carrier family 2 member 3)
- SLC30A1 (solute carrier family 30 member 1)
- SPRR3 (small proline rich protein 3)
- TSC22D3 (TSC22 domain family member 3)
- TSPYL2 (TSPY like 2)
- TUBB2A (tubulin beta 2A class IIa)
- ZFP36 (ZFP36 zinc finger CCCH-type)
- ZNF394 (zinc finger protein 394)

Down-regulated or lower (42):
- ACKR3 (atypical chemokine receptor 3)
- ADRB2 (adrenoceptor beta 2)
- AHNAK2 (AHNAK nucleoprotein 2)
- CD44 (CD44 molecule (IN blood group))
- CDC42EP3 (CDC42 effector protein 3)
- CHST1 (carbohydrate sulfotransferase 1)
- CPS1 (carbamoyl-phosphate synthase 1)
- CTSH (cathepsin H)
- CYP1B1 (cytochrome P450 family 1 subfamily B member 1)
- EFEMP1 (EGF-like fibulin extracellular matrix protein 1)
- FABP4 (fatty acid binding protein 4)
- FST (follistatin)
- GIMAP6 (GTPase, IMAP family member 6)
- H4C3 (H4 clustered histone 3)
- HLA-DQA1 (major histocompatibility complex, class II, DQ alpha 1)
- HOXA10 (homeobox A10)
- INA (internexin neuronal intermediate filament protein alpha)
- KLHL9 (kelch like family member 9)
- LAPTM4B (lysosomal protein transmembrane 4 beta)
- LGALS3BP (galectin 3 binding protein)
- MGP (matrix Gla protein)
- MMP7 (matrix metallopeptidase 7)
- NDUFA10 (NADH:ubiquinone oxidoreductase subunit A10)
- NEFH (neurofilament heavy chain)
- NFIB (nuclear factor I B)
- NFKBIA (NFKB inhibitor alpha)
- NREP (neuronal regeneration related protein)
- NTS (neurotensin)
- OLFM4 (olfactomedin 4)
- PEG10 (paternally expressed 10)
- PNMA2 (PNMA family member 2)
- PTGIS (prostaglandin I2 synthase)
- PTGS1 (prostaglandin-endoperoxide synthase 1)
- RNF167 (ring finger protein 167)
- RPL31 (ribosomal protein L31)
- SNAP25 (synaptosome associated protein 25)
- SORL1 (sortilin related receptor 1)
- SOX4 (SRY-box transcription factor 4)
- SPTSSA (serine palmitoyltransferase small subunit A)
- SSBP2 (single stranded DNA binding protein 2)
- THBS1 (thrombospondin 1)
- WFDC2 (WAP four-disulfide core domain 2)
